Organism: Homo sapiens
Source: CM4AI KOLF21J CRISPRi Gene Perturbation Atlas, Harmonizome

Up-regulated genes (327):
ABHD1, ACTR3C, ADAM8, AKR1D1, ALDH3B1, ANKRD55, ANXA1, APOLD1, AQP11, ARAP3, ARHGDIB, ARL9, ARMC12, ARRDC3, ARSI, ASXL2, ATF7IP2, AURKC, AZGP1, AZIN2, BBS5, BDKRB2, BEAN1, BHLHE40, BLNK,
BTBD10, BTBD16, BTNL8, C10orf67, C10orf90, C16orf86, C1QTNF12, C1QTNF7, C22orf42, C2CD2L, C3orf80, C8orf74, CAPN14, CAPN3, CARMIL3, CASP7, CATSPER1, CBLN1, CBLN4, CCDC34, CCR10, CD52, CD86, CDC14B, CDHR4,
CDHR5, CDKL4, CEBPA, CEBPG, CFAP119, CFAP157, CFAP43, CFAP57, CFAP99, CGB7, CGGBP1, CHGB, CHN1, CHST5, CIB1, CILP2, CLCF1, CLDN15, CLIC5, CMPK2, CNTD1, COL4A3, COL7A1, CPT1B, CR1,
CRYGB, CSRNP1, CTF1, CTSZ, CYP2F1, CYP2S1, CYP4Z1, DAP3, DCHS2, DCLK1, DEFB134, DHDDS, DHRS2, DKK1, DNAJC9, DPEP1, DPF3, DRD2, DTD1, ECT2L, EIF4A3, EIF4E1B, ELAC1, ELFN2, ENO4,
EPHB6, ERVV-2, ESRP2, EXOC3L1, EYA4, FAM107A, FAM177B, FAM209A, FAM43B, FBXO40, FBXO48, FBXW12, FCRLB, FER1L6, FERMT3, FETUB, FGF7, FKBP10, FLYWCH1, FREM2, FUT1, FUT6, GABRQ, GALNTL6, GCKR,
GDF3, GGTA1, GJD3, GLRB, GLYCTK, GMCL2, GOLGA8R, GPER1, GPR146, GPR171, GPR78, GPR82, GSG1, GUCY1B1, HDAC4, HEMK1, HEY1, HLA-DOB, HMGN5, HMSD, HTR1A, HTR1E, IER5L, IFIT2, IFT38,
IGFBP3, IL16, IL22RA1, IL37, INPP4B, IRX1, JCAD, KAT7, KCNE3, KCNE4, KCNIP2, KCNJ2, KCNJ8, KCNK10, KCTD16, KDM5C, KEL, KIAA0586, KISS1R, KLF5, KLHDC7A, KLLN, LMAN2, LOX, LPAR5,
LRP5, LRRC23, LRRC3, LRRK2, MADCAM1, MAGEB17, MAN2B2, MAP3K19, MEIOSIN, MINDY3, MISP3, MITF, MRPS18A, MT1A, MUC20, MUC7, MYBPC1, MYH13, MYL7, MYO18B, MYOF, NACA2, NAP1L5, NDUFS8, NELL1,
NNMT, NPIPB2, NPM2, NSG2, NUTM2F, NXPH3, OLIG3, OSBP, OTP, OVOL2, P2RY2, PCDH19, PCDHGA7, PCDHGB1, PCSK1, PDIA6, PFKFB1, PIK3CD, PLA2G10, PLEKHG3, PM20D1, POLR2J2, PROB1, PRPH2, PSD2,
PSD4, PSPN, PSTPIP1, PTGDR, PTPN14, PTPRC, PVALEF, PWWP3A, QRICH2, RAB40AL, RAB9B, RAP2B, RAPSN, RARRES1, RASSF1, RBM46, RETREG1, RGPD5, RHBDL3, RIC1, RIPPLY2, ROPN1, RPUSD1, RSPH10B2, SCN2A,
SCN3B, SCN4B, SEL1L2, SERPINA5, SERPINE1, SEZ6L, SFRP4, SGCG, SHISA7, SIGLEC10, SKIDA1, SLA, SLC17A8, SLC22A8, SLC24A5, SLC25A24, SLC25A29, SLC31A2, SLC36A2, SLC47A2, SLC4A3, SLC4A4, SP140L, SPAM1, SPANXB1,
SPATA3, SPATA45, SPDYE2B, SPTY2D1, SRGN, ST6GAL2, STAB2, SYNJ2, TBX20, TCF25, TEX101, TIA1, TIE1, TLCD2, TM6SF1, TMEM115, TMEM131L, TMEM141, TMEM170B, TMEM214, TMEM216, TMEM238L, TMPRSS5, TRIM22, TRIM69,
TRIML1, TRIT1, TTC36, TTLL2, TUBA4B, ULBP3, UNC13C, VAMP5, VAV1, VCX3A, WAC, WIF1, WNT9B, YPEL4, ZBED6, ZBTB7C, ZDHHC15, ZFAND3, ZNF12, ZNF212, ZNF257, ZNF367, ZNF408, ZNF503, ZNF648,
ZNF784, ZNF99

Silenced gene: CENPM
